# Modifier chromatin involving fusion breast, PMC5855724 (Table2)

Organism: Homo sapiens
Source: Enrichr library Table Mining of CRISPR Studies
Set type: hits from tables of published CRISPR screens

Genes (26):
ARHGEF17, ARID1A, B4GALT7, CDH23, CHD4, CREBBP, CTPS2, HDAC1, HDAC2, KDM2A, KDM4B, KDM5A, KMT2C, MANF, MBD2, MYSM1, NSD1, SCMH1, SETDB1, TBC1D9, TET3, TRAF3, USP21, USP22, WNK1,
XPC

Study: PMC5855724
